Set: Splenic Dcs Freshly Tbk1-Dko GSE94543 1
Species: Mus musculus
Database: Enrichr library RNAseq Automatic GEO Signatures Mouse
Study: GSE94543
Set type: genes differentially expressed between conditions of a GEO RNA-seq study

Up-regulated or higher (250):
Chtf18, Rpl15-ps3, Cdca8, Tmcc2, Hemgn, Rnf26, Hdc, Tmem254, Ank1, Ccdc92b, Ckap2, Mapk13, Sowaha, Ccnf, Tmem150c, Rsad2, Ighg2b, Rnps1-ps, Carmil3, Mfsd2b, Agtr1a, Abcg4, Nectin1, Gfi1b, Cacnb3,
GM13225, Asns, Ank, Troap, Rflnb, Nek2, Slc2a4, Sdc1, Cebpe, Rhag, Apobec3, Mybl2, Zfpm1, Pcx, Lad1, Slc15a2, Gm13534, Ifi202b, Aurkb, Wfdc21, Tacc3, Prss34, Fn3krp, Adgrg3, Iqgap3,
Klf11, Epb42, Bpgm, Cxcr5, Lpar2, Gm10167, Nfe2, Birc5, Hr, Chil3, Bcl2l1, Alox5, Dhx40, Elane, Ankle1, Slc7a5, Ptgir, Ncaph, Ngp, Kel, Espl1, Ache, Ctsg, Cdc6, Fcnb,
Ifit3b, Fn3k, Slfn14, Kifc1, Kif11, Ltb4r1, Oas3, Alas2, Ltf, Mpo, Dnajb2, Acsl1, Tspoap1, Cpox, Kif22, Ckap2l, Depdc1b, Rnf186, Samd11, Cd177, Haus8, Cd300ld4, Samd14, Ighg1, Cdr2,
Anxa1, Oas1g, Ncam1, E2f8, Ccl22, Msr1, Jak2, Hk1, Pigq, Fhdc1, Snca, Lbp, Ankrd22, Oas2, Ube2l6, Aqp1, Adam11, Ncapd2, Steap3, Me3, Ccna2, Tpx2, Retnlg, Nuf2, Prtn3,
E2f2, Ryr3, Mid1, Gypc, Mogat2, Trim10, Gm5620, Clcnka, Cfap96, Clec5a, Abcb10, Col5a3, Alad, Oasl2, Ypel4, Prph, Slc22a4, Prg2, Camp, Adgrg1, Olfm4, Kif2c, Or10aa1, Rab44, S100a9,
Add2, Ifit1, Mpzl2, Fignl1, Epx, Arhgap23, Ccnb2, Gdpd3, Rfx2, Sptb, Pheta2, Mpp2, Plk1, Chst1, Slfn4, Syngr2, Dlgap5, Ptdss2, Gtse1, Slc7a2, Ube2o, Uhrf1, Ces2g, Asf1b, Chi3l1,
Tmem184a, Gpsm2, Crispld2, Racgap1, Apol11b, Kif20a, Kif18b, Kpna2, Mylk3, Ffar2, H2-M2, Fbxo5, Lcn2, Slc16a1, Gm5815, Slc6a9, Dmtn, Slc43a1, Sack1d, Ccnb1, Plcd3, Derl3, Septin5, Vangl1, Spag5,
Cdc20, Tspan33, Aurka, Hmgb2, Sh3tc2, Kifc5b, St3gal2, Cdca5, Mmp9, Txndc5, Foxm1, Mgll, Rps2-ps10, Mreg, Tinagl1, Hmbs, Sphk1, Ighg3, Slc30a10, Pif1, Anpep, Spta1, Slc4a1, Prc1, Lilrb4a,
Padi4, Ighg2c, Fech, Gata1, Itga2b, Ckap4, Rrm2, Nlrp1a, Slfn8, Ass1, Marchf8, Fabp5, Ms4a3, Klf1, Tmod1, Gm10182, Cdk1, Cd300ld, Rps3a1, Casp4, Nxpe2, Cdca2, Ear1, Ube2c, BC030867

Down-regulated or lower (250):
Stk17b, Itk, Dse, Ifi209, Fndc7, Igsf9, Ifng, Zfp868, Tbxas1, Gm16867, Rps13, Tlr12, Entpd4, P2ry12, Ifi206, Adam28, Cpq, F11r, Ccr3, Cd300ld2, Rps3a3, Pcolce2, Rpl15-ps2, Cbln1, Klrc1,
Pid1, Etv1, Maf, Slamf9, Sult1a1, Siglech, Dysf, Epha2, Cd302, Adgre4, Ccl24, Chp2, Dlg2, Rpl15-ps6, Prkcq, Fxyd6, Fosb, 1110059E24Rik, Mxra7, Slc9a9, Cd226, Adamdec1, Ifi208, Nos1, Cd160,
Adgrg5, Wdfy1, Rab6b, Abcc3, Gem, Jhy, Etv5, Ptgs2, Slc45a3, Il2rb, Tmem65, Gm15459, Klrb1c, Clec4n, Itgae, Rnf26rt, Gm21596, Ncoa4, Gfra2, Cd300e, Gm10288, Cuedc1, Sgk1, Rpl3-ps1, Ctsl,
Prdm16, Pde4c, Edaradd, Zfp960, Gm6166, Itga9, Nr4a2, Zfp874a, Ncan, Prune2, Cysltr2, Acvrl1, Cox6a2, Wwp1, Fxyd2, AC109138.1, Clec9a, Gm21451, Gm8494, Dusp1, Plk2, Cd300ld5, Kcnj16, Trf, Eps8l1,
Xcr1, Wdr11, Fcna, Gm7809, Slc40a1, Psca, C6, Fcer2a, Sfn, Lpl, Fcgr3, Khdc1a, Slc11a1, Il1b, Mccc1, Txk, Arl11, St6galnac1, Col6a5, Ptgis, Trim30d, Syde1, Sgms1, Klra1, Mcf2,
Prag1, Esd, Ltbp2, Cd86, Serpinb6a, Efr3b, P2ry13, Slc16a9, Vcam1, Atf3, Spic, Il18, Timd4, Slc1a2, Stab2, Cd5l, Selenop, Tmem26, Prg4, Igf1, Marco, Garnl3, Carns1, Cd69, Slpi,
Slfn9, Tgm1, Serpinh1, Crim1, Bank1, Axl, Hfe, Hpgd, Kpna2rt, Cxcl2, Skint3, Treml4, Cygb, Skap1, Ifi213, Rtraf-ps, Fcer1g, Tsc22d3, Ankrd50, Cadm1, Zfp429, Naip5, Cd163, Gm8116, Nr4a1,
Atp1b1, Fos, Zfp456, Klra7, Clec10a, Itgad, Sik1, AI607873, Slamf8, Ptprm, Mrc1, Scamp5, Stk39, Gsta4, St6galnac2, Rps7-ps3, Pianp, Vsig4, Csf1r, Entpd4b, Rps3a2, Extl1, Col14a1, Oplah, Zdhhc2,
Padi2, Myl1, Ifi211, Gdpd1, Cmbl, Cd244a, Matn2, Saa3, Pnpla3, Gpd1, Hs3st2, Mpzl1, Cd209d, Gm29718, Plxdc1, Btg1, Slc12a2, Eno3, Ifi205, Rgs10, Trim12a, Epb41l3, Cd209b, Frmd4b, Gpr171,
Galnt6, P2ry14, Ccr9, Kirrel3, Snx6, RP23-74O12.8, Klre1, Trpm1, Stc1, Egr1, Vcan, Rapgefl1, Ptgs1, Klra13-ps, Bkgd, Gm4956, Adgre1, Rxra, Vstm4, Pira2, Scd1, Klrb1b, Mndal, Unc5a, Cacna1a
